CRCGN014_HEPG2_24H:N22
Homo sapiens, Harmonizome dataset Carcinogenome Chemical Perturbation Carcinogenicity Signatures

dibenzo-p-dioxin 39.6 um perturbation at 24 h in HEPG2 (Carcinogenome)

Set type: small molecule perturbation
Association: gene-small molecule perturbation associations by differential expression of gene following small molecule perturbation
Measurement: gene expression by L1000 assay

Increased expression (22):
P4HTM, NUDT9, UBQLN2, EVL, SKIC8, HEBP1, SKIC2, DIPK1A, PPARG, CCNF, TIAM1, NOL3, MAPKAPK5, CHN1, BPHL, TPD52L2, GPATCH8, TNIP1, NUP37, STXBP2, DMAP1, MEST

Decreased expression (21):
- TLR4 (toll like receptor 4)
- DERA (deoxyribose-phosphate aldolase)
- CD320 (CD320 molecule)
- THAP11 (THAP domain containing 11)
- GNAS (GNAS complex locus)
- RPS4Y1 (ribosomal protein S4 Y-linked 1)
- TM9SF3 (transmembrane 9 superfamily member 3)
- CASP7 (caspase 7)
- RRP12 (ribosomal RNA processing 12 homolog)
- PKIG (cAMP-dependent protein kinase inhibitor gamma)
- CHIC2 (cysteine rich hydrophobic domain 2)
- IARS2 (isoleucyl-tRNA synthetase 2, mitochondrial)
- PSRC1 (proline and serine rich coiled-coil 1)
- EIF5 (eukaryotic translation initiation factor 5)
- NGRN (neugrin, neurite outgrowth associated)
- BNIP3L (BCL2 interacting protein 3 like)
- AFF4 (ALF transcription elongation factor 4)
- DPY19L4 (dpy-19 like 4)
- KLF3 (KLF transcription factor 3)
- CCR5 (C-C motif chemokine receptor 5)
- DCHS2 (dachsous cadherin-related 2)
